Organism: Homo sapiens
Source: Harmonizome dataset LINCS L1000 CMAP Chemical Perturbation Consensus Signatures
Set type: small molecule perturbation
Association: gene-small molecule associations by differential expression of gene following small molecule perturbation
Measurement: gene expression by L1000 assay

Increased expression (224):
YARS2, PIGB, FANCL, GSTZ1, COL4A1, ASTN2, NUDT15, SPATA6, EYA4, ARHGDIB, KLHL4, PIN1, SYNJ2BP, TXN2, SMAD9, TUBGCP5, ABCB7, CLCA1, TIMM44, DDX47, TUBD1, LEPROT, CASD1, GGPS1, XAF1,
CSF2RA, PPARGC1A, QTRT1, ZSCAN12, ELP6, ARMC7, CNPY3, RHBG, CSF1R, SATB1, PCNX4, MARCKSL1, GNPAT, DTWD1, ATOH1, DDX39A, RBMS3, LIPG, CNTRL, METTL17, ECSIT, MUC3A, DLGAP5, DEFA5, DIXDC1,
LILRB4, SNHG14, CSDC2, NEK4, NOX4, CDADC1, CEP70, SULF1, GLT8D1, CREBL2, ITPR2, KLK15, RCBTB2, NAP1L3, TH, CDC27, RWDD3, PPFIBP1, ZBED8, TBCCD1, CDH6, NUCKS1, STEAP4, SCO2, PRKCA,
DCHS1, ZNF202, CCNB1IP1, TMEM135, RPL23AP7, PPT1, SMPDL3A, RUNX2, PGF, TBC1D8B, PIN1P1, ZNF148, ZNF85, SETMAR, TAAR3P, TYROBP, PTEN, ERAL1, SHARPIN, UCN, SREK1IP1, TM7SF3, RGS5, SPATA7, CYTH4,
HCFC2, ZFP30, IFI44, SULT1E1, IFITM3, DNAJC4, BIRC2, INHA, DZANK1, CYP11B1, SUPT3H, BBX, MPG, ANGEL2, FABP2, MUC2, MTF2, KRAS, TOGARAM1, ACOX2, GREM1, CDKL3, MICALL2, NME6, KLK3,
RBFOX2, AP5M1, ZEB1, POU3F2, IVD, REG1A, VWA1, ZNF468, ITGA1, GTPBP8, NPPB, KLHDC8A, NBEA, PHF7, PCSK2, NR1D2, PLEKHO1, NDRG4, MAB21L2, PIN4, BCL7C, CENPE, L1TD1, IFNAR2, MINDY1,
GTF2F2, MTMR11, TTLL3, SNCAIP, REG3A, RAD51B, TAF1B, COL4A2, SNRPN, NUBP2, GEMIN8, ANGPT1, CHKB, CDCA3, SLC35A5, MAP3K13, FBXL15, DYNC1LI2, HOXB13, GAP43, SPINK4, TRPC1, NAA40, CAAP1, TRPM8,
CEP15, NUDT7, ZNF177, KIF23, FXYD2, ST3GAL4, TBX10, GOLPH3, ERBB2, PGM5, SSTR5, DOCK4, CNGA3, SLC25A6, UQCRC1, RB1, ODAM, ARMCX4, ZBTB32, EPHB4, ABHD8, ZNF280D, EFHD2, CUL5, MRPL9,
HNRNPC, CYP11A1, LYZ, EXD2, EIF2D, CDH2, GPR4, DET1, ACTG2, NXPE4, FPGS, TMEM255A, ITM2B, PFDN6, ACYP1, NRXN1, EPHB2, ZNF136, BORCS8, LGALS1, CIAO3, GATC, SOX11, ETV3

Decreased expression (188):
EPCAM, KDSR, RFX3, SERTAD3, APOH, DPT, ADGRA3, IL5RA, MAFG, GORASP2, CCT6A, P4HA2, CCND3, PGR, MSRA, ANXA11, AOC2, COQ8A, NUP93, SLPI, SPCS3, CACNA1G, SQOR, YWHAB, ENTPD3,
MSX1, SEPTIN11, VTCN1, CA8, XBP1, MAEA, SEC14L1, PFDN2, VEGFD, ALPG, RNF4, TRAPPC6A, HSP90AB1, HK1, PKP4, IL16, TMBIM1, F13A1, PCDHGA9, SCUBE2, C4BPA, MANF, TGM3, BUD23, MYOZ1,
PFKFB3, PRAME, AREG, AQP1, ELF3, SLC35B1, UBFD1, NIT2, NPY5R, GLRX2, CHMP2A, IGFBP2, SLC20A1, NPY1R, PSMA7, KCNMB3, PORCN, WIF1, PPID, NUDC, DAAM2, C11orf24, IL1R1, RPS6KA2, AMPD2,
REN, SHANK2, CLN8, BCORL1, SLC5A2, DLX5, LAPTM4B, GNAZ, HDC, MXD1, ELF5, RMC1, POP1, GORASP1, CR1, PAPSS1, TFG, SCNN1A, CPT1A, EPHX1, TPBG, STC2, GMPS, MAB21L4, PIR,
PRSS1, GPX7, CTC1, STX18, DYNC1LI1, LRRC59, HOXA1, SLC13A3, CRELD2, PRKCQ, MT1F, CHIA, GAGE1, PPP1R10, ENOSF1, PSMD1, FOLR1, ZNF778, FTH1, PIAS3, KIR2DS4, RBBP8, SPATA2, SERPINA6, JAK1,
FBLN1, CFD, CPM, ELP3, DCP1A, MGLL, CELF1, TPD52L2, RGL1, ADAMTSL4, LGMN, ZNF592, ANKHD1, ATOSB, MPPED1, CFLAR, LRP1, CSN2, AMFR, PGD, CAMTA2, AIFM1, FAM149A, FAM107A, TIMM23,
NOP14, TPSAB1, ZER1, MYL3, PDHA1, DIAPH1, MAD2L1BP, CES1, FBXO2, TSEN34, GRB14, LIMS3, ELMO2, TMEM97, CPA3, FGB, CAMSAP1, ZNF75D, LRPAP1, CYP2C9, GSTO1, RBM15, AP2A2, BAZ1B, GREB1,
IDI2-AS1, STYK1, HTT, PSAT1, PLAGL2, DDX21, MARCO, ELL, SCGB2A1, CHRDL1, CEACAM1, SH3BP5, FBXW7

Set: BRD-K26591929
